Organism: Mus musculus
Source: Enrichr library HDSigDB Mouse 2021
Set type: gene signatures collected for Huntington's disease research
Resource: https://www.hdinhd.org/

Genes (1075):
Tvp23b, Pdpk1, Ahr, Cramp1, Ccng2, Dusp8, Rundc3b, Papola, Negr1, Ddx24, Prelid3a, Samhd1, Lrch4, Degs1l, Ep300, Rhoq, Mau2, Nufip1, Rsbn1l, Cog5, Septin11, Rsrc2, Pkp4, Nfic, Ccdc149,
Kif1a, Nrg2, Zc3h15, Asphd2, Slc4a4, Naa60, Map9, Kif5b, Wnt3, Slc35b4, Sp3, Golga2, Ipo7, Brap, Ubr5, Slco3a1, Aak1, Rfx1, Fbrsl1, Chd9, Prr11, Abhd17b, Dab1, Herpud2, Dtx3,
L3mbtl2, Arhgap33, Cdk12, Cadm1, Synpo2, Flcn, Fam168a, Pnpla3, Dnajc1, Pcdhgb4, Numbl, Srrt, Slc25a23, Rpp14, Tmem14c, Yme1l1, Kif5c, Igdcc3, Nfix, Cep164, Ap3d1, Ankrd9, Slfn5, Map1b, Resf1,
Rhot1, Ugdh, Spag9, Sox9, Ankrd13a, Dvl1, Klhl24, Exoc3l2, Ankrd13d, Pwwp2a, Celf1, Hps5, Acbd5, Chd4, Pak1ip1, Epg5, Rchy1, Gfod1, Arl5a, Myo6, Smc3, Pmp2, Palld, Irs2, Lhx2,
Lzts3, Dele1, Pogk, Ptma, Tfe3, G0s2, Tmem80, Lamc1, Osbpl1a, Lats2, Secisbp2, Cbx3, Rbm22, Tspan31, Ppp6r1, Ajap1, Pigt, Raph1, Ubap2, Was, Man2a2, Sema6a, Gabrb1, Tmem143, Hcn1,
Atp2b1, Pcdha2, Vsig10, Acer3, Sec22c, Pcdha8, Zfp91, Chsy1, Usp53, Kmt2e, Nr2f2, Ahctf1, Usf3, Ppp2r5e, Setbp1, Klf9, Cnot3, Kmt2c, App, Stk35, Meltf, Vps13c, Gatad2b, Eif4g3, Cdc14b,
Hnmt, Pcdha3, Slc11a2, Ppm1k, Mast4, Syn3, Hus1, Ube2z, Slc38a9, Ppard, Setd6, Nelfa, Mcoln3, Cuedc1, Ndufaf2, Ddr1, Pdp1, Tfeb, Gpr180, Mfhas1, Fam89b, Arb2a, Fbxo33, Appl1, Pcdha7,
Pcdhgb7, Spats2, Agfg1, Bcl11b, Tm2d1, Sptan1, Trim23, Nol4, Zbtb1, Inip, Wdtc1, E2f3, Pik3cb, Csad, Polr1d, Cox20, Snx27, Jun, Gnb1, Fam161b, Tmem175, Atg12, Cacna1a, Mtus1, Med16,
Gpatch2l, Sertad2, Scarb1, Pcdhga5, Ikzf5, Alms1, Sgpl1, Xpot, Capn1, Pde4c, Vps52, Nacc1, Pak4, Ddx39b, Adgrb3, Pdcd7, Celf5, Marchf7, Ccm2l, Malat1, Dclre1c, Fnip2, Klf15, Tpm4, Frmd8,
Rora, Mansc1, Zmym3, Tnpo1, Pcdhac1, Klhl42, Arhgap18, Sos2, Macroh2a2, Grm5, Caskin1, Dock9, Kcnt2, Tesk1, Fam43a, Kdm5a, Grk6, Podnl1, Dnajb14, Cspp1, Tfam, Smim10l2a, Wwp1, Usp35, Prkar2a,
Zmym5, Prrc2c, Taf2, Fez2, Pcdha4b, Fam222b, Efhc2, Gpr155, Osbpl8, Mindy4, Atp9b, Polk, Cwc27, Ubn2, Jph3, Ralgapa2, Usp36, Zbtb46, Rab1b, Cdk6, Tmbim4, Nck1, Ube3a, Gga3, Bag4,
Sf1, Robo2, Grb2, Sstr2, Prkra, Rbms1, Pcdhac2, Srrm2, Magi2, Zmiz2, Tnrc6b, Rbm48, Foxo6, Uhmk1, Tiam2, Smurf2, Eps15l1, Nr1d1, Ankrd13b, Rybp, Top1, Kidins220, Cbx5, Cln8, Pm20d2,
Irf2bp2, Ubqln4, Sys1, Pcdhga2, Rabgap1, Pla2g4b, Cntnap2, Phykpl, Pcdha6, Thra, Cpeb4, Fcf1, Nsun6, Tle4, Med13, Rhbdd3, Igf1r, Pfkfb3, H4c2, Kifc2, Eif5b, Cbfa2t2, Pacs1, Phf1, Scaf4,
Cabin1, Rab11b, Ctsc, Ythdc1, Usp42, Kptn, Rps8, Cdk13, Tsc22d2, Ppp1r16b, Foxp1, Enpp4, Bicd2, Dvl2, Rbfox2, Trim14, Ccdc112, Ube2j1, Azi2, Ktn1, Hic2, Mapkbp1, Phf6, Mmut, Nucks1,
Zbtb21, Sp4, Hivep3, Ppp1r9a, Washc4, Ift80, Galnt2, Dok6, Suz12, Dusp18, Ntrk3, Kat6a, Pabpc1, Epc1, Hgh1, Ark2c, Col27a1, Mex3c, Papolb, Miga1, Dnd1, Dhfr, Tmem106c, Otud4, Unc5b,
Gas7, Sh3rf1, Myd88, Tmed10, Tbl1x, Aph1a, Rasgef1a, Gpr161, Cdan1, Csrnp3, Usp10, Slc7a1, Atf7ip, Zdhhc14, Rbm27, Rgs7bp, Eral1, Trim8, Ccar1, Lrp3, Glyr1, Amer2, Ppfibp1, Ambra1, Csmd2,
Itpr2, Uvssa, Tmem108, Pgf, Mthfr, Mcmbp, Med19, Neurod1, Ampd2, Pdcl, Rhobtb2, Trip11, Tsr1, Ldb3, Max, Camk2d, Mapk1ip1l, C1galt1, Mknk1, Snrnp48, Rbm8a2, Rap1gap, Dok3, Mmd, Rsf1,
Greb1, Cep170, Lca5, Safb2, Slc30a7, Mllt3, Kdelr1, Lmf2, Mafg, Phf3, Adcy2, Secisbp2l, Fam120a, Cbl, Dbn1, Pias4, Strbp, Maz, Irf2bpl, Tcf7l2, Mosmo, Thoc2l, Bri3, Ptpa, Tap1,
Nav2, Rb1, Zc3h11a, Mef2d, Zc3h7b, Cmip, Plscr3, Cyp46a1, Nfasc, Mier2, Pcdhgb1, St3gal3, Rps27, Sesn2, Fgd4, Tia1, Rnpc3, Pcdhgb2, Osbp2, Ids, Rnf24, Nol12, H4c6, Rif1, Cxxc5,
Tcf4, Alg11, Elfn2, Hdgfl3, Bcl10, Camk4, Arpc2, Nmt2, Ints6, Pknox1, Eloa, Shroom1, Uaca, Lats1, Utp23, Sbf2, Bbx, Atp2b4, Usp33, Pcdhga6, Triobp, Akap10, Sh3kbp1, Ppp4r2, Usp28,
Ankdd1a, Bcl11a, Flrt2, Dtna, Pxk, Tgfbr3, Gask1b, Kmt5a, Nr1d2, Itm2b, Dlgap4, Cndp2, Lifr, Socs5, Gna11, L1cam, Carm1, Nsl1, Cebpd, Sat1, Kcnk10, Rai1, Scaf11, Otud6b, Ccdc85c,
Npr2, Atp6ap2, Krr1, Tdrd3, Prdx2, Prkacb, Galnt13, Smg1, Gosr2, Nucb2, Atp13a1, Zxdc, Lrrfip1, Vps13b, Nyap1, Taf3, Rab10, Trim13, Yy1, Diaph1, Atxn7, Lyrm2, Fyn, Unkl, Iqsec3,
Fnip1, Ubxn4, Slc35d1, Tab2, Rab11fip3, Med23, Fbxo11, Kmt2d, Slc16a7, Cplx2, Akap8l, Tmem242, Ddx59, Efnb2, Klhl8, Sf3a1, Bbs7, Ndufs8, Actr2, Thtpa, Cnksr2, Sorbs1, Nudt3, Pcdhga4, Chst12,
Cul4a, Aasdh, Cbarp, Tmem161a, Nudt19, Ldb1, Pcdha5, Lzts2, Zbtb20, Rasa2, Mib1, Csnk1g2, Dgcr8, Mtus2, Htr4, Akap13, Nprl3, Rlim, Brd1, Sez6l2, Cmas, Shfl, Elk4, Mir1306, Pcdhgc3,
Ubn1, Mbnl1, Eif1ax, Ranbp2, Tox4, Polr2j, Ttbk2, Ube2k, Psd3, Mnt, Hp1bp3, Spsb3, Pcdh17, Wnt3a, Chd1, Calcoco2, Mmp16, Zbtb41, Bnip3l, Sntb2, Runx1t1, Mpdz, Pcdhga7, Wbp4, Sgsm2,
Fam204a, Scn1a, Zdhhc21, Cdc42bpa, Ogg1, Acvr1b, Arsk, Lcorl, Xiap, Mlec, Gsr, Polg, Isy1, Phactr2, Tial1, N4bp2l2, Col11a2, Ccnt1, Serp2, Os9, Ebag9, Slc15a2, Rab39b, Szrd1, Hif1a,
Ppig, Numa1, Rnf130, Arid4b, Ythdc2, Anp32b, Wdr11, Lpp, Esco1, Rflnb, Setd1b, Ptpn11, Vwa3a, Qprt, Fip1l1, Knop1, Zfr, Pcdhgc4, Larp1b, Mbip, Lrp1b, Rbbp6, Napg, Katnbl1, Hrk,
Sphk2, Glg1, Lypla2, Marchf1, Sar1b, Nipbl, Txnl1, Sin3b, Nln, Scamp2, Nme4, Khsrp, Fgfr1, Kdm4b, Mus81, Slc2a1, Rbfa, Ehbp1, Zfx, Tnfaip1, Ddx27, Gnao1, Fbxl14, Mbd3, Pcdha10,
Tob1, Mafk, Ltn1, Gtf2i, Camk1d, Zc2hc1a, Srsf11, Gpr27, Klc4, Sbds, Gria3, Pik3r2, Pgap1, Cbx4, Smad1, Krcc1, Sbk1, Scn8a, Haus2, Top2b, Tubb4a, Pcdhgb6, Cep290, Pcdhgb5, Cep295,
Wnk1, Pcdha1, Daam1, Stox2, Slc5a3, Cep170b, Gpalpp1, Pcdha11, Ncoa2, Jund, Psph, Sav1, Rev1, Elavl3, Marcks, Sf3b4, Sympk, Kat6b, Prpf40a, Smad5, Pcdhgc5, Wdr82, Dtymk, Pycr1, Csgalnact2,
Ccdc181, Cttn, Pigx, Calcoco1, Kras, Cacnb1, Ro60, Katnb1, Bhlhe41, Esyt2, Rhob, Adgrl1, Uty, Zbtb4, Cdh8, Nhlh2, Garem1, Dazap1, Dlgap1, Crim1, Amotl2, Flrt3, Setd2, Kctd12, Slc15a4,
Dnase1, Smchd1, Recql, Ubxn7, Cryzl1, Fam133b, G3bp2, Fgfr1op2, Mylip, Mta1, Tradd, Ncoa7, Homer1, Znrf1, Pik3c2a, Zbtb7a, Synj2bp, Klhl21, Septin2, Mindy1, Ski, Sgcd, Dgkg, Coa8, Ptpn13,
Nrxn2, Tent4b, Dnaaf5, Dctpp1, Rfk, Kcnh2, Mitf, Dbt, Mrpl57, Orai2, Ccdc152, Sfswap, Ing2, Plekhg5, Cmbl, Tdg, Prpf38b, Scn2a, Snx22, Cntrl, Rnf216, H4c14, Smcr8, Kcnc1, Ptp4a2,
Trak1, Mrpl19, Abcc10, Pcdha9, Gtpbp8, Kansl1l, Pla2g12a, U2af2, Plagl1, Ttll3, Ubxn2a, Crcp, Sumo2, Phf12, Tmem69, Smarcd1, Pcdhga12, Kdm6b, Prepl, Cep104, Crlf3, Atp11b, Bola2, Zfp64, Rhpn2,
Clip1, Actr3, Tcf3, Znhit6, Abat, Tsga10, Mrps5, Eif4e, Gas2l1, Ewsr1, Cdk14, Luc7l3, Ep400, Rap2c, Hs3st1, Plec, Pnisr, Rprd2, Shank3, Zdhhc18, Kcnmb4, Klc2, Dis3l2, Tbccd1, Mvk,
Tmeff1, Cux1, Man1c1, Ttc9b, Arhgef10l, Mink1, Lins1, Kcng1, Grk3, Armh4, Tgoln2, Sumo3, Phtf2, Ago3, Pcdhga9, Hs1bp3, Slc4a7, Kdm4a, Scrib, Myo5a, Lrrc27, Bpnt1, Erich1, Mbd6, Sema4c,
Katnip, Snrpn, Cacfd1, Anxa11, Fastk, Rictor, Inpp5e, Tmem106b, Nr2f1, Agap1, Lzts1, Clec11a, Abi2, Mplkipl1, Ash1l, Pcdhga10, Sike1, Hps1, mt-Co3, Sox15, Grk5, Pcmtd1, Ptpdc1, Nip7, Mpp2,
Rsrc1, Parp11, Hacd2, Fscn1, Papolg, Med31, Dpy19l4, Slc35e1, Macrod2, Kansl1, Itpripl2, Ss18, Smarcc2, Lysmd3, Tnfrsf14, Trio, Grem2, Pcdhga11, Tbc1d22a, Bcl7a, Hnrnpll, Anks1b, Dync2li1, Tsen34, Bptf,
Tafa5, Ehmt1, Bbs4, Kdm6a, Ntan1, Slc22a3, Itpr1, Gtf2ird2, Slc1a4, Nxpe3, Plekhg2, Ralbp1, Fam131a, Tpr, Nadk2, Ak3, Taf1, Nav1, Tgs1, Cdk5r1, Dchs1, Cherp, Mri1, Fryl, N4bp1,
Kmt2a, Mtss2, Gprin3, F11r, Nbn, Ppp2r5c, Flrt1, Entr1, Sh2d3c, Glis1, Mapk8, Ankrd46, Srek1ip1, Rbms3, Galnt1, Utp14a, Igf2r, Bmp2k, Syt6, Arl1, Morf4l2, Pcdhga3, Esf1, Ttc17, Dck,
Spen, Tent2, Celf4, Ifnar2, Csnk2a1, Lcor, Nifk, Smyd4, Cep57, Crebrf, Grid1, Xrcc2, Lrch3, Svip, Rgl1, Nenf, Ankrd12, Rasa4, Sec14l1, Mycbp2, Rab3gap1, Bfar, Celf3, Stag2, Trim46,
Bdp1, Pcdhga8, Pcsk5, Clu, Lig3, Ppp6r2, Ankrd11, Mphosph8, Ppp1r3f, Rbm26, Leng8, Lin7c, Rabl6, Phax, Pou3f2, Ergic1, Dmwd, Pak3, Chst11, Rev3l, Crls1, Api5, Thap1, Phf20, Tmem222,
Pcdhga1, Zbtb38, Terf1, Strn, G2e3, Polr1b, Crebbp, Pyurf, Ttc28, Wwc1, Tdrd9, Cep350, Atp8b1, Parp10, Sftpb, Ntm, Usp4, Gnaq, Zyg11b, Nek5, Kazn, Dip2a, Prrc2a, Ap1ar, Brsk1

Gene list: Alzheimer Disease Up-Regulated Genes In CA1 Area Of Hippocampus Liang PMID18270320
Study: PMID:18270320
